Organism: Homo sapiens
Source: Enrichr library LINCS L1000 CRISPR KO Consensus Sigs
Set type: genes differentially expressed after knockdown, knockout, mutation or overexpression of the named gene
Resource: https://maayanlab.cloud/sigcom-lincs/#/Download

Up-regulated or higher (245):
ABHD2, ACAT2, ADH5, AKR1A1, ALDH1A2, AOPEP, AP2S1, AQP3, ARMCX6, ATOX1, ATP5F1E, ATP5MC2, ATP6V0D1, ATP6V1F, ATP8B1, BBOX1, BGN, BHMT, BPIFA1, CALML3, CALML5, CANT1, CBFB, CCDC85B, CCL19,
CCL21, CCN2, CCNB1IP1, CD27, CD52, CD79A, CD79B, CD81, CD9, CEACAM5, CETN2, CHMP6, CHP1, CIAO3, CLEC11A, COCH, COL9A3, COX6B1, CRABP2, CRLF1, CRYBG1, CSTA, CTSH, CXCL14, CYB5A,
CYTL1, DCXR, DDIT4, DEGS1, DET1, DMBT1, DPEP1, DPYSL2, DSG1, DUSP1, ECM1, EDN3, EIF1AY, EIF4EBP1, EMILIN1, ENG, ERG28, ESD, ETFB, F12, F2R, FADS2, FAM50A, FASN, FCMR,
FCN3, FGG, FLRT3, FXYD3, FXYD5, FZD2, GMFG, GPNMB, GPR137B, GPRC5A, GPX3, GRB14, GSTA4, GSTZ1, GULP1, HACL2, HAUS7, HIGD2A, HLA-DPA1, HMGB3, HOPX, HPCAL1, HPGD, HSPB1, HSPB8,
ID3, IDH2, IGFBP2, IKBKE, ISG20, JUP, KLK12, KLK3, KRT1, KRT10, KRT13, KRT14, KRT15, KRT16, LAMC3, LAPTM5, LDOC1, LGALS2, LIMCH1, LONP2, LTB, LXN, LY6D, LYPD3, MAGT1,
MDK, MEF2C, MGP, MIA, MICAL1, MIF, MME, MMP9, MOXD1, MRPL57, MRPS11, MSLN, MSMB, MSMO1, MUC5B, NAA10, NAGK, NDRG1, NDUFA3, NDUFB11, NDUFB7, NEBL, NETO2, NIT2, NNMT,
NPEPL1, NPIPB3, NR2F2, NREP, NRGN, NSDHL, NUPR1, NUSAP1, NUTF2, PAPSS2, PCLAF, PCYOX1L, PDLIM2, PDZK1, PHLDA2, PLAT, PLEKHA5, PLXNA1, POLD4, POLE2, POLR2I, PPDPF, PPIB, PRKACB, PTPRCAP,
QRSL1, RAMP1, RARRES1, RDH11, RFTN1, RGS4, RHCG, RPL14, RPS4Y1, RRAGD, RTL8C, S100A2, S100A7, S100A8, S1PR4, SCML1, SDF2L1, SERPINE2, SFTPC, SFTPD, SFXN1, SH3BGRL, SLC17A9, SLC1A1, SLC27A2,
SLC2A3, SLC6A8, SLURP1, SORBS3, SPCS3, SPIB, SPINK2, SPINK5, SPINT2, SPRR2B, SRGN, SSR3, SSR4, STAG3, STK10, SULT2B1, TACSTD2, TBCB, TBX2, TCF4, TCIM, TCL1A, TCTA, TESC, TFPI,
TGM2, THBS2, TLK2, TM2D3, TMED3, TMEM45A, TMSB15A, TMX4, TPI1, TRPM4, TSPAN8, TUBA1A, UBE2S, VPREB3, WASHC4, WIF1, ZNF185, ZNF652, ZNF91, ZW10

Down-regulated or lower (242):
INPP4A, HNMT, DMXL2, PTGER4, IQCK, PCDH17, AKR1C1, UGP2, GRAMD2B, SLC25A13, TLR1, IFITM1, SH3GL2, AKR1C3, TLR4, PELI1, SPRED2, MYOF, SIRT3, MS4A4A, XK, CCL8, RIMS3, MYRF, DNAAF5,
CPE, NLGN4X, MERTK, BCAM, ERBB4, CSGALNACT1, ADAM10, ESRP1, TMT1A, SPON1, RESF1, CXCL10, PBX1, SORL1, MMP3, TAX1BP1, CD38, URI1, QKI, EIF5B, CAV1, MTX2, SLC1A3, DDX21, MMP13,
CPD, MARCKS, OLR1, AKR1C2, WT1, RSAD2, PBK, AHNAK, PLXNC1, RTN4, GRB7, DNMT3B, COL11A1, PPM1H, F13A1, ARMCX2, NAP1L3, CA2, PEG10, PLAGL1, PER3, AHCYL1, CASP1, LGR5, RTN2,
ZNF395, CXCL11, BNC2, NECTIN3, DHDDS, CADM1, FABP4, RNASE1, XCL1, TNFSF10, LAPTM4B, CFB, BTG2, ZIC1, KIF13B, ST6GALNAC5, SCGB2A1, TNFAIP2, ELL2, IRF1, DEPTOR, SFRP4, S100A12, VTCN1, EREG,
RAB23, BICC1, CDR2L, GIMAP6, MFAP5, GNAQ, CACNA1A, ADAMTS5, GPM6B, YES1, PON2, RPS6KA5, CALB1, MAP3K8, MXRA5, JAM2, BHLHE41, CTSS, FUT9, LPAR6, HECA, ST18, ASPH, ZFP36L2, COL15A1,
RB1, ZNF165, TGFBR3, SMARCA1, CASP10, NNT, SEMA3C, ZNF423, CLC, TPD52, CLEC2B, FOSL2, COL1A2, MECOM, DLK1, STMN2, IVNS1ABP, MT1M, NANOG, TRPS1, FZD5, UAP1, COL4A5, FNDC3B, RERE,
MSH2, PNMA8A, CPVL, PTPRZ1, IL1R1, PLXDC1, DHRS9, SLC39A14, MET, PADI2, ABAT, NAMPT, CCL4, SPRY1, TLR7, MDFIC, MMP10, CXCL3, SOX13, NEUROD1, IARS2, BEX1, LEFTY1, MGAT4A, DUSP5,
AP2A2, NLRP2, ACKR3, PTPRN2, SOX17, SLC4A7, PDE4DIP, HMGN5, CKB, FNBP1, COQ8A, MAPKAPK5, GLUL, EGR1, FPR1, CARMIL1, MEX3D, NBPF10, SLC30A1, AGAP1, BTBD3, MCTP1, SNAP25, MSR1, RGS16,
UGDH, SLC7A8, KRT23, SELENOP, SYT1, TNFAIP6, GPRC5B, CLEC5A, LITAF, C5AR1, ANXA3, LRIG1, FAM117A, CXCL5, CEACAM8, YAP1, ZBTB35, SLC24A3, PIP5K1B, ADARB1, GLS, C3AR1, DAPK1, ANKRD10, ARFGAP3,
APOL1, RBM47, CILP, ADA2, MMD, CCP110, HDAC4, TFDP2, SOWAHC, ASRGL1, PSAT1, ALB, RASA4, GPC4, GRIA2, CYBB, CPA3

Set: HAL
